Silenced gene: ARHGAP33
Species: Homo sapiens
Database: CM4AI KOLF21J CRISPRi Gene Perturbation Atlas, Harmonizome

Up-regulated genes (251):
ABCC11, ABCG4, ACOT12, ACSM1, ADCY2, ADGRF1, ADH4, AICDA, AKR1D1, AMIGO3, AP4S1, APOA2, APOL1, ARGFX, ARHGAP22, ARHGDIB, ARMH2, ASTL, ATP6V0A2, BATF2, BFSP2, BOLA2, C13orf46, C16orf78, C18orf54,
C6orf52, CACFD1, CACNA2D2, CCDC152, CCN2, CCNI, CCNJL, CD2BP2, CD5, CD79A, CDRT4, CERKL, CLDN2, CLEC14A, CLEC1A, COL19A1, CPSF4L, CTAGE1, CYP2J2, CYP4B1, D2HGDH, DAPP1, DBT, DCAF4L1, DES,
DGAT2L6, DLK2, DNM3, DOCK3, DSN1, DUSP8, EDN3, EDRF1, EFCC1, EIF3CL, ELOVL3, EMP1, F2, FAM222A, FAM25C, FAM43B, FIBIN, FNDC1, FNDC11, FNDC9, FOLR1, FOSB, FPR3, GABRA2, GABRA6,
GBP3, GDA, GDPD4, GLT1D1, GMEB1, GOSR1, GPD1, GPR21, GPRC6A, GRIP1, GRXCR2, H3C14, HAMP, HAPSTR1, HECTD4, HLA-DPA1, HNF1B, HRH4, HSPB7, IDI2, IGFL3, IL31RA, IMPG2, KIR2DL1, KISS1R,
KLF8, KLHL6, KLK11, LAG3, LAMP3, LAT, LBHD1, LCN12, LCT, LGALS2, LMOD2, LMOD3, LOC124904411, LRRC31, LRRN4CL, LSMEM2, LVRN, LYNX1, MAD1L1, MAEL, MAGI1, MCHR1, MEIOSIN, MEP1B, MKI67,
MMP15, MORC4, MR1, MS4A13, MS4A5, MST1, MUC13, MUC17, MXRA5, MYOCOS, NAV3, NCAPH2, NCKAP1, NEUROG3, NLRC5, NLRP6, NRGN, NRN1, NT5DC4, NTM, NUTM2G, ODAD1, OR1D2, OR2B6, OR2L2,
OR52H1, OR52P1, OR7D2, OSTN, OXLD1, P2RY8, PADI1, PAPPA, PAX6, PAXBP1, PC, PCDHB12, PCDHB6, PCK1, PGR, PHACTR3, PODNL1, PPIL4, PPM1H, PPM1J, PPP1R14C, PROZ, PRR4, PRSS33, PRTFDC1,
PTK6, RABGAP1, RBM20, REN, RGS7BP, RIMBP3C, RIPK3, RNF139, RNF148, RNFT1, RORA, RSPH10B2, RTL5, RTL9, SACK1A, SAMD11, SCIN, SDR9C7, SERTM1, SFTPB, SGPP2, SH2D6, SH3D19, SHISA3, SIDT1,
SLC15A5, SLC22A25, SLC22A9, SLC25A34, SLC26A1, SLC28A3, SLC35F4, SLC47A2, SLC51B, SLC5A9, SLX1A, SPATA22, SPATA46, SPMIP10, SUPT20HL1, TAS1R1, TBX22, TDP1, TECRL, TEKT2, TEKT5, TEX13C, TEX19, THTPA, TLR7,
TMEM100, TMEM132D, TMEM138, TMEM236, TMEM86A, TMPRSS11A, TNFRSF13B, TRADD, TRIM45, TRPM2, TTBK1, TUBB1, TUBB8, TULP4, TWIST1, UCP3, UGCG, ULK3, WDR19, ZBED6, ZC3H11C, ZMYND10, ZMYND15, ZNF28, ZNF593OS,
ZNF691
